Gene list: Perturb_14102_KD_PML_SRP221023
Species: Homo sapiens
Database: Harmonizome dataset PerturbAtlas Signatures of Differentially Expressed Genes for Gene Perturbations
Description: KD perturbation targeting PML in Normal Human Dermal Fibroblasts (NHDF) cell (Study accession: SRP221023) (PerturbAtlas)
Set type: gene perturbation
Association: gene-gene perturbation associations by differential expression of gene A following perturbation of gene B
Measurement: gene expression by RNA-seq

Increased expression (100):
- GNG11 (G protein subunit gamma 11)
- ASPN (asporin)
- ASPH (aspartate beta-hydroxylase)
- AKR1C1 (aldo-keto reductase family 1 member C1)
- TFPI2 (tissue factor pathway inhibitor 2)
- MARCHF4 (membrane associated ring-CH-type finger 4)
- PID1 (phosphotyrosine interaction domain containing 1)
- P4HA3 (prolyl 4-hydroxylase subunit alpha 3)
- HGF (hepatocyte growth factor)
- DCBLD2 (discoidin, CUB and LCCL domain containing 2)
- CXCL8 (C-X-C motif chemokine ligand 8)
- HAS2 (hyaluronan synthase 2)
- BHLHE40 (basic helix-loop-helix family member e40)
- BRCA1 (BRCA1 DNA repair associated)
- KIF23 (kinesin family member 23)
- INSIG1 (insulin induced gene 1)
- TPM4 (tropomyosin 4)
- IGF2BP3 (insulin like growth factor 2 mRNA binding protein 3)
- PERP (p53 apoptosis effector related to PMP22)
- ZNF616 (zinc finger protein 616)
- MKI67 (marker of proliferation Ki-67)
- PTGER3 (prostaglandin E receptor 3)
- DDIT4L (DNA damage inducible transcript 4 like)
- FAM180A (family with sequence similarity 180 member A)
- PLCB4 (phospholipase C beta 4)
- SEMA3C (semaphorin 3C)
- ARHGAP18 (Rho GTPase activating protein 18)
- MGLL (monoglyceride lipase)
- PHTF2 (putative homeodomain transcription factor 2)
- GCK (glucokinase)
- MOSPD2 (motile sperm domain containing 2)
- DUSP3 (dual specificity phosphatase 3)
- PDS5B (PDS5 cohesin associated factor B)
- PODXL (podocalyxin like)
- ANLN (anillin, actin binding protein)
- CDK1 (cyclin dependent kinase 1)
- INHBA (inhibin subunit beta A)
- COL4A1 (collagen type IV alpha 1 chain)
- MYBL1 (MYB proto-oncogene like 1)
- ME1 (malic enzyme 1)
- ANGPT1 (angiopoietin 1)
- FRMD3 (FERM domain containing 3)
- BICD2 (BICD cargo adaptor 2)
- ESM1 (endothelial cell specific molecule 1)
- MEDAG (mesenteric estrogen dependent adipogenesis)
- SLC7A11 (solute carrier family 7 member 11)
- CDK14 (cyclin dependent kinase 14)
- ITGA2 (integrin subunit alpha 2)
- CKAP2 (cytoskeleton associated protein 2)
- ATAD2 (ATPase family AAA domain containing 2)
- F2RL1 (F2R like trypsin receptor 1)
- HMGCS1 (3-hydroxy-3-methylglutaryl-CoA synthase 1)
- ADGRA3 (adhesion G protein-coupled receptor A3)
- SYNE1 (spectrin repeat containing nuclear envelope protein 1)
- BMAL1 (basic helix-loop-helix ARNT like 1)
- MT2A (metallothionein 2A)
- IGFBP5 (insulin like growth factor binding protein 5)
- RICTOR (RPTOR independent companion of MTOR complex 2)
- KNTC1 (kinetochore associated 1)
- ITGA6 (integrin subunit alpha 6)
- FHOD3 (formin homology 2 domain containing 3)
- ZW10 (zw10 kinetochore protein)
- ABLIM3 (actin binding LIM protein family member 3)
- ADGRL4 (adhesion G protein-coupled receptor L4)
- TSPAN13 (tetraspanin 13)
- MMAB (metabolism of cobalamin associated B)
- RGS4 (regulator of G protein signaling 4)
- CTSL (cathepsin L)
- OGFRL1 (opioid growth factor receptor like 1)
- AKR1B10 (aldo-keto reductase family 1 member B10)
- RND3 (Rho family GTPase 3)
- NCAPG (non-SMC condensin I complex subunit G)
- PPP1R3B (protein phosphatase 1 regulatory subunit 3B)
- ANXA1 (annexin A1)
- IL33 (interleukin 33)
- CKAP2L (cytoskeleton associated protein 2L)
- NEFM (neurofilament medium chain)
- HMGA2 (high mobility group AT-hook 2)
- SGCD (sarcoglycan delta)
- MYO10 (myosin X)
- PTGS2 (prostaglandin-endoperoxide synthase 2)
- CEP170 (centrosomal protein 170)
- BMP2 (bone morphogenetic protein 2)
- MT1E (metallothionein 1E)
- MMP3 (matrix metallopeptidase 3)
- MMP1 (matrix metallopeptidase 1)
- PRKG2 (protein kinase cGMP-dependent 2)
- TNFRSF10D (TNF receptor superfamily member 10d)
- WDHD1 (WD repeat and HMG-box DNA binding protein 1)
- NTSR1 (neurotensin receptor 1)
- FUBP1 (far upstream element binding protein 1)
- LRRC58 (leucine rich repeat containing 58)
- TNFSF13B (TNF superfamily member 13b)
- SLC4A4 (solute carrier family 4 member 4)
- CLSPN (claspin)
- TBX3 (T-box transcription factor 3)
- GNPDA1 (glucosamine-6-phosphate deaminase 1)
- BACH1 (BTB domain and CNC homolog 1)
- THUMPD1 (THUMP domain 1 NAT10 acetyltransferase adaptor)
- PPARG (peroxisome proliferator activated receptor gamma)

Decreased expression (100):
CPT1C FRAS1 OAS1 IFIT3 IFIT1 ISG15 CACNA1G STAC IRF7 CXCL16 MEX3B NEO1 TMEM14B TMEM14C RNF167 DHX58 CCN5 IFITM1 FBXL7 TRO SLC6A9 PKDCC RCOR1 PLEKHG4 CYB561
TOMM34 LOC728392 LAMA5 BAALC KCND1 BST2 EMILIN2 COMMD9 SLC1A4 AKNA GPX7 SYT11 PTK2B GDF5 FAM171A1 BRSK1 A2M SEMA3B ADGRB2 IRAG1 SBSN C3 SOCS2 MOCOS SLC7A14
ITGA7 EGR3 LMOD1 DAB1 ALDH3B1 PARD3 SARM1 KAZALD1 C11orf96 SLCO2A1 SV2A HERC6 CPXM1 TYMP NR1D1 CHMP3 PSMB9 ADRA2A KRTAP1-5 UNC5B CEND1 FAIM2 TSPAN11 IFI35 SAMHD1
FZD4 MAP2K1 PBX2 MX2 SERPINF1 UBA7 MYD88 ADH1B CHAC1 KREMEN1 SLC15A3 PFKFB4 IFI27 TCF7 TLCD2 PPL ACAN MEST DEPP1 PAPSS1 SELENBP1 ICAM5 EPSTI1 IRX3 CCL2
